# GSE95077_1_v_2_amiloride_human

Organism: Homo sapiens
Source: Harmonizome dataset RummaGEO Drug Perturbation Signatures
Set type: drug perturbation
Association: gene-drug perturbation associations by differential expression of gene following drug perturbation
Measurement: gene expression by RNA-seq

jj dm disease plasma cell leukemia line jjn3 treated untreated (dmso) vs jj amil disease plasma cell leukemia line jjn3 treated amiloride 0.4 mm 24h (RummaGEO, )

Increased expression (592):
AATF, ABCA1, ABITRAM, ABTB2, ACBD3, ACTG1, ACTR2, ADAM19, ADGRE5, ADPRH, AHR, AK3, AK8, AKTIP, ALG5, ANAPC7, ANKRD10, ANKRD13C, ANKRD42, ANTXR1, ANTXR2, AP1G1, AP4S1, APPBP2, ARCN1,
ARHGEF37, ARL8B, ASB2, ASB6, ATAD3B, ATF5, ATP5IF1, ATP6V1C1, ATP6V1H, AUP1, AVPR2, BCCIP, BCO2, BECN1, BFAR, BHLHE41, BLTP3B, BLZF1, BORCS7, BORCS8-MEF2B, BRD2, BRK1, BRMS1L, C11orf58, C6orf89,
CAB39, CAB39L, CAP1, CAPRIN1, CARD6, CASP5, CASP8, CBR1, CBX6, CCAR1, CCAR2, CCDC137, CCDC142, CCDC30, CCDC50, CCDC51, CCL5, CCR2, CCT2, CD2BP2, CDADC1, CDC5L, CDK13, CDKN2AIP, CDV3,
CEP112, CFAP54, CFL2, CFLAR, CHKA, CHODL, CHPF2, CHTOP, CHURC1, CLDN15, CLEC1A, CLEC1B, CMTM3, COLEC11, COMMD2, COPZ1, CPED1, CPO, CPSF2, CREG1, CRK, CRTC2, CSGALNACT2, CSNK1D, CSTB,
CSTF3, CTDSP2, CTSZ, CWC27, CWF19L2, CXXC4, CYLD, CYP1A1, CYP1B1, CYP2C9, CYP4V2, CYP4X1, DCAF13, DDIT4L, DDN, DDX3X, DDX5, DDX52, DDX56, DENR, DHRS1, DHX15, DHX16, DHX33, DHX34,
DHX9, DIS3, DMPK, DMRTA1, DNAJA2, DNAJB6, DNAJC15, DNTTIP2, DPH2, DPM1, DRC3, DSTYK, DTHD1, DTX3L, DUSP6, DYNC1I2, DYNC1LI2, EFNB2, EID1, EIF2B2, EIF2B4, EIF2S1, EIF3A, EMB, EMC3,
EMC7, EPOP, ERCC3, ERI1, ERVK3-1, ETV1, ETV3, EXOSC4, EYA3, F2RL3, FAF2, FAIM, FAM133B, FAM13B, FAM168B, FAM3C, FAM89B, FAM91A1, FASTKD4, FAT4, FBXO28, FBXO33, FEM1C, FERRY3, FILIP1L,
FITM2, FRMD4A, FTSJ3, FUBP1, FYTTD1, GABARAPL1, GALK2, GBA2, GEMIN6, GHITM, GIMAP8, GLT8D2, GLYR1, GMPR, GORASP1, GPAM, GPN2, GPR18, GPR19, GPR63, GREB1, GTPBP4, H1-0, H2AC6, H2BC5,
H3-3B, H3C7, H4C15, HCFC2, HEBP2, HECTD3, HECTD4, HERC3, HEXIM1, HEXIM2, HIF1A, HIGD1A, HINFP, HIRA, HNRNPH1, HNRNPH3, HNRNPUL2, HRAS, HSBP1, HSCB, HSPA4, HSPA8, ICE1, IER5, IFFO1,
IFI27, IFITM1, IFT20, IFT74, IL16, IL17F, INPP1, INTS2, INTS8, IP6K1, ITSN1, ITSN2, JAZF1, KCNN4, KDM5C, KHDC4, KHNYN, KIAA0040, KIAA0753, KICS2, KIDINS220, KIF3B, KLHDC10, KRR1, LARP1,
LARP7, LCMT2, LDAH, LGALS8, LIG4, LLPH, LMNB2, LPIN1, LPXN, LRIF1, LRRC47, LRRC56, LSG1, LTB, LTO1, LUC7L, LYPLAL1, MAD2L1BP, MAP1LC3B, MAP2K6, MCL1, MED10, MED17, MED29, MEST,
METTL13, METTL16, METTL25, METTL2B, METTL3, METTL6, MFAP3, MGAM, MKRN1, MMADHC, MMP14, MMRN1, MOB3B, MORC1, MORC2, MORC3, MPLKIP, MPZ, MROH8, MRPL45, MRPL48, MRPS10, MRPS30, MRPS33, MRPS6,
MRRF, MSANTD4, MTG2, MTIF2, MUL1, MYBBP1A, MYH3, MYL12A, NAA15, NABP1, NCOA4, NCOR1, NECAP2, NEK9, NGDN, NIFK, NINJ2, NIP7, NIPAL1, NIPAL2, NMRK1, NOL10, NOL12, NOP2, NOP9,
NPRL2, NR1D2, NSRP1, NT5C2, NTRK2, NUB1, NUDT16L1, NVL, NXF1, OAS3, ODF2L, OGA, ORAI1, ORMDL1, ORMDL3, OSGIN2, OSTM1, OTUB2, OTUD5, OTUD6B, OTUD7B, PANK2, PARG, PARL, PATL2,
PDE12, PDLIM5, PEX11B, PGGT1B, PHLDB2, PHLPP2, PINK1, PLCH1, PLEKHA4, PLEKHN1, PLPBP, PLRG1, PLXNC1, PNO1, POLE4, POLR2K, PPCS, PPIL1, PPP1R12A, PPP1R16B, PPP1R18, PPP1R8, PPP4R1, PPP4R3A, PRKAR1A,
PRP4K, PRPF3, PRPF38A, PRPF38B, PRR29, PSD4, PSMA8, PSMC2, PSMD12, PSMD5, PSMD6, PSME3, PTTG1IP, PURA, PYCARD, QNG1, QRSL1, RAB10, RAB14, RAB18, RAB36, RAB5A, RABGEF1, RABGGTB, RAD50,
RALA, RANBP10, RARG, RARS1, RBKS, RBM22, RBM34, RBM39, RBM42, RBM45, RBM8A, RBMS1, RESF1, REST, RFX3, RGS5, RHOBTB2, RIOX2, RMND5A, RNASE1, RNF185, RNF25, RNF39, RNF40, RNF6,
ROM1, RPAP1, RPE, RPF1, RPF2, RPL7L1, RPS19BP1, RRAGA, RRP15, RRS1, RSRC2, RTL5, RUNX3, RYK, S100A13, SAFB, SAMTOR, SATB1, SCFD2, SCLY, SCRN3, SCYL2, SDCBP2, SEC22B, SEC62,
SEH1L, SELENOS, SERINC1, SERPINB6, SETD1B, SETD7, SF3B1, SFPQ, SIRT7, SKIL, SLC12A2, SLC25A20, SLC30A1, SLC38A12, SLC39A2, SLC47A1, SLC4A1AP, SLC4A2, SLC9A9, SMAD1, SMCR8, SMG5, SMG8, SMIM14, SMIM3,
SMN2, SMU1, SNX17, SON, SPAG1, SPART, SRCAP, SRSF5, SRSF8, STAP2, STBD1, STK24, STRIP1, STX7, SUPT20H, SUPT4H1, TAF13, TAF2, TAF5, TARDBP, TARS3, TBC1D23, TBC1D5, TCF12, TCF7L2,
THAP1, TIMCC, TIMM17A, TJAP1, TLR1, TMBIM6, TMCO1, TMEM126B, TMEM167A, TMEM218, TMEM38B, TMEM9B, TMPRSS13, TMT1A, TNFRSF10A, TNFSF14, TNPO2, TNRC6C, TNXB, TOMM70, TOP1, TOP3B, TOX4, TPCN1, TPGS1,
TPK1, TPM4, TRAFD1, TRAPPC8, TRIM38, TRIM4, TRIM44, TRIM56, TRIM7, TRIP4, TRMU, TSC1, TSPYL4, TTC14, TUBA1A, U2AF2, UBA3, UBE2J1, UBE2V2, UBFD1, UBXN2B, UPF2, UQCC1, USP19, USP24,
USP36, USP38, UTP25, VAMP3, VIRMA, VPREB3, VPS45, VPS50, VPS52, WDR3, WDR36, WDR4, WDR43, WDR45, WDR55, WDR73, WHR1, XRN2, YAF2, YJEFN3, YKT6, YTHDF1, YWHAZ, YY1, YY1AP1,
ZBP1, ZBTB40, ZC3H18, ZFC3H1, ZFP91, ZFR, ZHX2, ZKSCAN4, ZMPSTE24, ZNF207, ZNF24, ZNF532, ZNF616, ZNF622, ZNHIT6, ZRANB2, ZSCAN29

Decreased expression (991):
PTPRA, PHKA2, PDIA5, FOXRED2, DENND3, COL6A1, ADGRL1, ADA, RPS12, STAT5B, DRG2, PPA2, HOMER3, STC2, NANP, EHMT2, ENTREP3, NOL3, PDIA3, ATXN2L, RECQL4, HSPA5, OAZ1, TAF4B, YEATS2,
JAM2, TUT4, MMAB, SELPLG, DSCC1, CHML, IPO5, EIF3L, CSPP1, TEX264, RPL3, ZNF395, LGMN, LRP5, CRELD2, NOP53, ESRP1, NEU3, MTMR4, ANKRD27, TCAF1, GPT2, SLC25A10, ACADVL, CPLANE2,
ATP2C1, INSIG1, ANLN, DHDDS, HCK, RRM2, HMGCR, PCDHB11, DIPK1B, ERCC2, RPS25, TBC1D17, IDH2, BCKDK, TWF2, CHD1L, SEPTIN5, PAQR8, KAT14, BTBD2, ATP2B4, GNPTAB, IVNS1ABP, GCN1, RPS15A,
NUTF2, BNIP3L, AGPAT1, DGAT1, SFI1, CNTROB, FANCL, NCAPD3, FAM168A, NLE1, CTNNBIP1, LRRC45, P4HB, PFKP, CLMB, EPOR, RAD51, TRADD, CRTAP, CAMLG, ZNRF1, FANCI, MCM4, ARHGEF39, HLA-DQB2,
ANGPTL4, ELOVL5, PTPRF, SND1, PROSER3, SRD5A3, FANCD2, GALK1, P4HA2, PLEKHA2, STK32B, RASSF4, MECR, OSTC, CCL3L1, ACY1, C2CD5, LDHD, CCNB2, IL32, ALDOC, SMARCA4, NPHP4, CXXC5, TONSL,
PRNP, RPS5, SLC9A1, PFKL, GAS2, ZNF512, CDK5, DHCR7, FTL, RALGAPA2, ASPSCR1, MAPK11, WDR90, TMEM132A, GRK2, SLC41A1, GCAT, HSD17B6, PALLD, CFAP20, SOAT2, PCYOX1L, AK4, CORO1B, EZH2,
RNF187, ERG28, GSTZ1, PRKCSH, TMEM94, PLEKHG6, TCFL5, VEGFB, GTF2A1, SLC35E2B, MRPS27, STARD4, DBN1, SSR1, PKN3, SMC5, IDI1, RNF123, POLR1D, CAMKV, TBC1D22A, TIMP2, CTSH, OLIG1, TNIP1,
ECH1, ZMYND8, SLC25A6, NBEAL2, ABCA2, MCAM, CNIH2, GPRASP1, RBBP9, SERINC2, BZW2, SLPI, WDR54, EIF4A2, PIK3CB, CENPI, MGST3, TJP2, RPLP1, GPAA1, STAT5A, TBC1D9B, PYCR1, DPYSL3, HLA-DQA1,
CNTNAP1, TBC1D31, ATPAF2, UBE2QL1, BOLA1, EIF3H, HLA-DPA1, TCEA2, KDM4B, FA2H, CCL4, ACAP3, ADCK5, RPL14, GPRIN1, DECR2, RAD54B, BTN3A2, RPLP0, BAG1, RPL37A, DNASE2, IL17RB, BCL7A, SLC25A1,
RAC2, CDC45, PLOD2, KIF4A, PLD4, PECR, TOM1, CARS1, CREB3L2, TPT1, CEP295, UBA2, SERPINH1, RASA4, WDR59, NBPF8, PCK2, ANKH, VPS37A, PODXL2, LRRC41, NAP1L1, GRID2, APELA, ZFP36L2,
TMEM129, SLC12A4, HAUS5, MMP24OS, KIF18A, SCARB1, OFD1, QARS1, HLA-DRB3, LDLR, PCLAF, SLC37A4, PLOD3, CYP51A1, SDHA, ATAD2, TTLL1, ZBED3, CENPH, TUBB, OSBP2, TRAF7, ZNF292, SEC24D, ATRNL1,
PABPC1L, SLBP, GMFG, PIGP, SNX13, MRPS25, TESMIN, MAN1B1, CAMK1, HEXA, HDAC5, CAPNS1, SEC31A, TELO2, ZNF883, RPL39L, LPAR2, FDPS, SLC17A9, COL6A2, POFUT4, SLC43A1, ESYT2, TOP2A, HACL2,
ZDHHC13, TMEM25, LZTS1, CENPM, PAFAH1B3, UXT, XPNPEP1, VPS39, QRFPR, OSBPL7, TRAK1, SMC6, CALM3, PLPP5, MINK1, FAM107B, SNX5, ATP2A3, AARS2, STMN1, AP3M2, HSD17B8, TMCO6, RPS3A, P4HA1,
KDM1A, TYMS, SPG11, ABCC10, NUDT8, IMMT, RCOR2, ALDH4A1, MED16, TICRR, CDHR1, LRRC28, TMEM35B, NIBAN2, LDHA, PPT2, AGRN, SUMF2, GLDC, TNFRSF1B, CUL7, GPR150, NSMCE4A, MAP4K1, TXNDC16,
JAKMIP1, RPS3, TSPAN4, RUSF1, SREBF2, EMP2, RPS4X, ABHD3, PGK1, CSPG5, C8orf82, RAB26, ATP8A1, SPATA20, VARS2, CISH, PLXND1, MYO19, SNX10, ZNF519, C6orf62, EP400, TIGIT, CYTL1, NCAPD2,
EIF3F, TOR2A, FN3KRP, PIGT, RPL29, FAM162A, ENO1, EEF1G, ZNF367, SLX1B, DHRS13, RPL13A, DDX42, ENSA, MYOC, MIF4GD, LEF1, CEP85, SLC2A4RG, ZMYM3, RTTN, ATOX1, CALHM1, CBX2, C17orf113,
NFKB1, VLDLR, CFDP1, HLTF, CYBC1, SMCO4, PHF7, LY75-CD302, ZNF248, THEM6, CSNK2A2, RPS18, TK1, VEGFA, PNKP, CALN1, POLD1, DAZAP1, NDUFS2, MTHFD2, ICE2, ACADSB, IFT122, NUDCD3, ATG16L2,
SSR3, PHGDH, SPTAN1, RPL32, ZNG1B, TMEM87B, FADS2, HMGN4, PTK2B, NIT2, GNAI2, ZFYVE27, FNDC10, SESTD1, ALDH16A1, UNC13D, PACSIN2, TMEM123, CNPY3, ADAM23, CCL3, PACSIN3, PIK3R2, RPL26, JMJD7,
PLPPR2, ZBED1, DNA2, TP73, SIL1, NECTIN1, NME4, AKR1A1, MYO5C, ZGRF1, EPHA3, BCL7C, ACTR1B, GRK3, SLC29A2, GTF2H5, TGFB1, TMEM97, PIK3C2B, INSIG2, SLC4A4, ANKRD36B, WSB1, GLYCTK, AGTPBP1,
RAPGEF3, TCF25, CRAT, FAHD2A, THAP8, MAP3K15, GBE1, SLC7A2, MYO5A, CCDC163, FBF1, QDPR, DHRS3, CS, BBS2, SLC1A5, TTC19, ABHD14B, PDXP, CHEK2, PLEK, MPHOSPH9, PIAS2, RBFA, CKAP5,
MPND, HMBOX1, SC5D, NRN1, LMBR1, RRAGB, GLUL, HSPA13, CANX, UBE2C, SRRM1, BTN2A2, AHCY, MATCAP1, ZDHHC2, PCGF6, PKP4, CYFIP2, DYNC2I2, AP3S1, ANO6, GUSB, NFYA, PRDX2, APLN,
CHLSN, PDK3, CXCR4, TUBGCP3, RPL5, FHIP2B, LAYN, SLC30A3, PEG10, TBX6, NAGA, TTYH1, RRBP1, CARHSP1, CLMN, RPL12, MYCBP2, HPRT1, SLX1A, RPS19, CGREF1, DCXR, ASL, CA13, ASIC1,
FIBP, PRRT3, TYK2, TWSG1, CD83, PPP1R9B, IKZF4, SREBF1, RPL15, EEF1A1, EIF4EBP3, HADH, CCHCR1, PLCG1, APIP, HLA-DRA, ALDH6A1, EMC9, HACE1, CD81, MSH5, FAM241A, ABRAXAS1, POLE, RPS8,
WDFY1, GALNT14, GRAMD1A, TREX1, TTYH2, FDXR, FBXO44, PSIP1, HMGA1, FGF11, UCP2, KLF11, FYCO1, SCO1, NPC1, TMEM106C, NFS1, FANCA, PACS1, AP1M1, HMGCS1, KISS1R, IQGAP3, RTEL1, TMEM143,
ANGEL1, PCBP4, FXR1, PHKB, ZNF724, RNMT, SLC15A4, PPDPF, DDB2, RRM1, SMAP2, MAPK12, SIRT3, NSUN4, LONP1, STON2, TMEM256, SPC24, ANAPC5, MYC, MGRN1, B4GAT1, KIF21B, ZHX3, DEAF1,
SOD1, GNPDA1, CTC1, TAX1BP3, GNA11, IQCB1, PDIA6, CCNI, EEF2K, NDRG3, ZC3H6, DUSP3, EEF1B2, POMGNT2, HSP90B1, UBE2S, UROS, NCAPG2, VSIG2, SULF1, ERO1A, ARK2C, ABHD12, ZNF322, NOD1,
CYB561D2, UQCC2, CIDEB, SCD, SLC4A7, DNAJC4, NUMA1, TUT1, MUSK, KIF20B, MCCC2, MLF1, PXMP2, TNFAIP2, ADISSP, VSIR, DOC2A, TTLL12, GCLC, CHCHD6, ZMAT1, PRR11, HPCAL1, ABCC1, KLHDC9,
NNT, TFRC, PKN1, GLT1D1, GPAT2, BCKDHA, XPOT, FDFT1, CDH19, KRTAP11-1, HNRNPD, MAPK9, ASS1, DGKA, PHTF2, SKA1, MAPK3, PKM, IGSF10, NPTX1, PDGFRL, AFF1, ZNF706, BLMH, TBCD,
DGCR6L, CPXM1, MAGED1, SAP30, MANBA, ACADS, CLASP1, ADAM11, CEP250, PGM1, JUP, PTPN18, AGK, MVD, GEN1, RAD51D, XYLB, PARVB, PDPK1, CNOT12, RSAD1, CD247, INTS11, PABPC1, VPS11,
TIFA, PFKFB3, CLTCL1, FASN, PPFIA4, C22orf39, HP1BP3, RCN3, NUCB1, MINDY4, DEPP1, PDLIM1, EXOC3, MACROD1, GAMT, NDRG1, PPP2R3B, DNPH1, CDT1, SLIT3, HINT1, KLC4, KCNQ1, ZFP69B, ADD3,
ATF7IP2, CAMK2G, SLC25A40, MVB12B, KIF15, GNL3, NMRAL1, FAM234B, GRIN2A, RPS16, NDUFV2, THRA, RTN3, FAM149B1, ASMTL, SGK1, ATRN, RPL37, NRM, TBC1D7, PLD6, HOOK2, IKZF2, LPCAT3, TRAP1,
TKFC, RFXANK, STK39, DHFR, C16orf86, TIMELESS, ZDHHC4, HDHD5, NUP188, HRH2, SIAH2, VKORC1, LIMD1, PTK7, LRPPRC, DGKD, ACSL3, ANKRD13A, TSHR, MARVELD1, UQCRC1, CD99L2, P2RY8, PGAP2, RPS2,
SQLE, PGAM4, CLPTM1L, MTCL1, CSRP1, ARHGEF9, RAB4B, TUBB4A, L3MBTL2, PLOD1, HDHD2, GFUS, EFNA3, LOC112694756, MZB1, RPS21, MRPL13, HLA-DMA, RAD54L, H2AX, SLC7A5, MVK, ENO2, VPS26B, PRCP,
MDP1, TPGS2, CIITA, BABAM2, CDCA7L, SUSD3, NATD1, GIPC3, MAP4K2, PAG1, COCH, HMGB2, B9D1, ALDH1L2, APOOL, SLC25A39, USP28, GTF2IRD1, TMEM134, COQ8A, BIRC3, CHRNA5, RALGDS, RPN2, HDAC3,
ELF3, CEP152, GATD3, AUTS2, CCR1, PHB2, PELI3, ARHGEF1, GAPDH, RPL36, QPCTL, SP8, HROB, SOAT1, ICA1, EXT2, GLG1, TMTC4, TFPI, AKR7A2, BUB1, EIF2D, PABPC4, ANO7, MSMO1,
TPR, NCAPG, CYB5A, PATL1, SPTBN2, MSTO1, ASXL3, SSBP4, GOLGA8B, PITPNC1, PFKFB4, PTMA, ARL10, CPSF4, LRIG1, PTPN22, SGSM2, PKIA, PDE4D, KHSRP, PLEKHG4, CASP10, HLA-DOA, GAREM2, LLGL1,
CYFIP1, MOV10, STX16, OSR2, EIF4B, RPSA, PIF1, ARRB2, ASH2L, NDUFV1, MAN2C1, ADAM28, HDAC6, SLC5A3, HSPA12A, TMEM52, POMZP3, ADCK2, TLCD5, TCF19, KLRF1, PI4KA, CMIP, NFATC2IP, CHDH,
CHID1, ADAMTS17, HAUS4, DHRS11, HDLBP, BACC1, SCRN2, OVOL1, C1R, MYO18B, RPL7A, PPP6R2, ARAP1, RACK1, KYAT1, MYBL1, D2HGDH, SLC29A1, AKNA, ARL2, CARM1, HGSNAT, CCNF, TTC7A, ARHGEF19,
FLNB, IMPACT, MTR, POLH, KDM3A, OXCT1, TLCD3A, SKIC8, IGSF8, ARHGAP33, INTS13, EDEM2, CLPB, SGSM3, EGLN3, NREP, CAMK4, TTC3, MELTF, REXO5, OSBPL1A, KIF20A, LAMP5, SNX8, TIPE1,
BCAT2, HNRNPA1, HLA-DMB, PCCB, SLC35G1, FBXL2, SHISA5, RPL10A, NCKIPSD, CSPG4, ANKMY2, EPHX2, TAGLN2, TTK, AZIN2, TMEM109

Study: GSE95077
Link: https://rummageo.com/term-search?q=GSE95077
